Organism: Homo sapiens
Source: Enrichr library HDSigDB Human 2021
Set type: gene signatures collected for Huntington's disease research
Resource: https://www.hdinhd.org/

Genes (18):
- BARHL1 (BarH like homeobox 1)
- CDHR1 (cadherin related family member 1)
- CRTAM (cytotoxic and regulatory T cell molecule)
- CYP26A1 (cytochrome P450 family 26 subfamily A member 1)
- DENND2D (DENN domain containing 2D)
- ESRRG (estrogen related receptor gamma)
- GAL (galanin and GMAP prepropeptide)
- MCTP1 (multiple C2 and transmembrane domain containing 1)
- MPP3 (MAGUK p55 scaffold protein 3)
- NEUROD2 (neuronal differentiation 2)
- NXPH2 (neurexophilin 2)
- OPRK1 (opioid receptor kappa 1)
- SLA (Src like adaptor)
- SOHLH1 (spermatogenesis and oogenesis specific basic helix-loop-helix 1)
- TAFA1 (TAFA chemokine like family member 1)
- THSD7B (thrombospondin type 1 domain containing 7B)
- TLL1 (tolloid like 1)
- ZNF385B (zinc finger protein 385B)

Set: Markers Of Lateral Medullary Reticular Group In Myelencephalon PMID22996553
Study: PMID:22996553
